CIT knockdown 96h HEPG2
Homo sapiens, Enrichr library L1000 Kinase and GPCR Perturbations

Set type: genes differentially expressed after knockdown, knockout, mutation or overexpression of the named gene
Resource: https://clue.io/

Up-regulated or higher (300):
PWP2, NECAP1, SULT4A1, UBXN7, MYH7, IDS, GRINA, ATP6V1G2, EIF3M, PSMB1, RNF141, KCNA5, PLCB1, PLEKHA2, PAPPA2, CPNE6, IFITM3, HFE, KCNIP1, OR2S2, LOC390940, LY6G6E, IFIH1, OR10H1, PAX3,
NR2F6, TGS1, TREH, PLA2G5, INS, KCTD20, RNF14, NGB, ZNF280B, LMTK2, PPP1R12A, FOXD2, XAB2, PRPH2, HCG4B, KIF1A, TPD52L1, PTPRR, CYP2J2, SHTN1, NR3C2, MAPK10, TNKS, PTPRJ, TMPRSS5,
UCKL1, BRF1, SLC8B1, LYRM9, CCT8L2, IL10, SLC66A3, BACE2, RAPGEF2, ABCF2, NLGN1, CLEC16A, MGAT3, MED31, TMPRSS15, ETV1, GPR88, APOLD1, KRT19P2, NDUFB7, RAB2A, FN3KRP, ZSCAN2, IRX4, RRN3,
FOXN3-AS2, AGO4, LCOR, FAM89B, BMP8B, SLC26A3, TBC1D5, SPAG11A, TIAM2, APBB1IP, ANKS1B, GSG1, CCT2, TBK1, SCN11A, XYLB, ZNF580, KHDRBS3, TAS2R13, SIPA1L1, BAP1, RC3H2, NLRP2, ZFR2, DDX49,
HRH2, SENP2, CRNKL1, SMAD4, ATP2A1, KLF17P1, TAOK2, SLC38A10, ACHE, LRRN2, NCAN, RLBP1, FAM90A1, FFAR3, COPS8, KANSL2, PLEKHO2, CCIN, CRACDL, IRF2BP1, ZFP2, NOP16, LOC400084, MYOZ3, ADNP,
PRKACG, EIF3F, HDGFL3, KCNQ1, ULK4, FADS3, SP100, GATC, CDHR5, CAMK1D, PAX1, SYN3, AIFM1, SHCBP1L, ERC2-IT1, PPP2R2D, YIPF4, MTNAP1, FAM204A, EPB41L5, ZIC4, THRA, IQCE, ATP1B2, ACOX1,
PNLIPRP1, GRK4, GRIA4, CCNT1, NEUROG1, ANKRD7, GRIK1, MYRIP, FBXW11, NFIX, TASL, TULP2, TRHR, RASSF2, CNR2, GSTZ1, TRIM68, ODAD2, NBPF10, PKLR, SMA4, YTHDF1, TULP3, AP2A2, SMUG1,
BAZ1B, GYG2, XPNPEP3, LILRP2, PMS2P2, EFR3B, PHC1, GRK6, SAP130, EEF1AKMT2, DPF1, CPEB1, LLPH, DYRK1B, LOC100506571, MT4, AMFR, SCAP, APC, CNN1, NRDE2, CATSPERG, EPHA3, ENTPD4, MYH2,
INSL6, NCK1, ANGEL1, PACS1, PRPS1L1, MOXD1, CA5B, PADI2, PRICKLE3, MT3, TUBA8, HR44, KCND3, CPT2, SPATA1, TMEM255A, CACNA1G, VAMP2, ATXN7L3B, TRIM26, KLHL12, PFDN6, SLC9A6, CEP164, MIP,
DDX4, ITGAM, HCN4, S1PR5, CARTPT, CAND1, KLHL28, MLF2, PI4KB, TBC1D22B, NMRK1, LYZL6, ZNF365, LOC100130331, PVT1, DLK2, SSH3, RIMS2, SEMA3E, SNCG, CELA3B, RAPGEF1, PPP4R4, REST, OR7A17,
MCAT, KIF25-AS1, BRD9, GDPD5, SIRT3, NDUFV1, CTNNA1, REG1CP, PITPNM1, GSTM4, CELA2A, NR6A1, SLC30A9, SLC6A1, DCLRE1C, MYT1, MS4A5, MYOM2, RASGRP2, LOC100131825, CNTFR, KCNJ10, ZSCAN32, NTRK3, FADS1,
GRIK5, AKAP4, CETN1, THRAP3, G6PC2, SLC4A5, KISS1, NEURL1, RAD52, FGF7, CHRM4, TUBGCP4, GCAT, CCR10, DOC2A, PCDHB8, SRRT, ARHGEF15, KATNB1, CRHR1, EFHD2, SLC22A11, ATPAF2, PDX1, RBBP9

Down-regulated or lower (300):
ABCA6, ABCC3, ABHD11, ACO1, ACOT9, ACTN4, ADAM17, ADAM2, ADPRM, ADRB2, AGER, AKR1A1, ALAD, ALAS2, ALDOAP2, ALLC, AP1B1, APEX1, APOL6, ARK2N, ARMC8, ARMC9, AZGP1P1, BCOR, BTN1A1,
C13ORF41, C3orf18, CA14, CAMK2N1, CATR1, CBLN1, CCDC93, CCND3, CD207, CD5L, CELSR3, CER1, CHAF1B, CHCHD3, CLCN6, CMC2, CNN2, COG2, COL19A1, CRBN, CRTAM, CRYBA1, CRYBG2, CRYGB, CSF3R,
CT55, CTCF, CTLA4, CYP2A6, CYP2A7, CYP2B6, DAAM1, DARS2, DDAH1, DDR1-DT, DDT, DDX5, DENND4B, DICER1, DIS3, DLEU2, DNAJC22, DOCK5, DPH5, DR1, DUSP12, ELK4, EPHA2, EPHB2, EPO,
EPPK1, EPS8L2, ESPL1, EXO5, EXOC6B, F2RL3, FABP2, FAM120C, FAM186A, FANCC, FAT2, FCAR, FCN1, FN1, FOXB1, FOXD3, FRS3, GALNT14, GALT, GCK, GCM1, GFOD3P, GGCT, GINS4, GLMN,
GLP1R, GLRA1, GMEB1, GML, GNAS, GNLY, GOLGA2P5, GPR45, GREB1L, GRN, GSC2, GSTA3, GTF2A2, GYPA, GYPB, H2BC13, H4C13, H4C4, HAUS7, HCFC1, HCFC1R1, HCRT, HIKESHI, HK2, HNRNPH3,
HOXB6, HOXD9, HS3ST3B1, HTR5A, HTR7P1, IARS1, IK, IL1RN, IL2, IL36G, IL36RN, ILKAP, INAVA, IRF8, IVL, JTB, KAT8, KCNQ1DN, KCTD15, KLHL36, KRT32, KRT36, KRTAP5-9, KYAT3, LIG3,
LINC02249, LINC03124, LOC100130741, LRP2, LRRC75B, LSM3, MAN1A2, MAN1C1, MAZ, MCM3AP, MCPH1, MED13, MEPE, METTL22, MGAT1, MICU2, MIS18A, MLH3, MPL, MROH9, MRPL57, MRPS14, MTMR8, MYCBP2, MYCN,
MYCNOS, MYO19, MYRF, N4BP2L2-IT2, NAA80, NAB1, NALF2, NHEJ1, NIN, NIPSNAP1, NPHP1, NUDT2, NUDT7, NXN, OBSL1, OR12D2, OR1A1, OR7A10, OSGIN2, OTUD4, PAGR1, PAK2, PAQR5, PAX5, PAXBP1,
PDE4D, PEX12, PFN1, PGP, PIP5K1B, PKMYT1, PLA2G3, PLAA, PLIN2, PMF1, POU2F1, PPBP, PPFIA4, PPP3CA, PPP3CB, PPP4R2, PRKRIP1, PRRC1, PRRX2, PSMA2, RAB27B, RAB3B, RAB3GAP1, RAP1GAP2, RBP3,
RCAN3, RGR, RNF122, RNF185, RPS3, SCAF11, SCN1B, SDC4, SELP, SIGMAR1, SLC18A1, SLC18A2, SLC25A10, SLC25A21, SLC25A42, SLC25A6, SLC39A1, SLC4A2, SLC6A20, SLC7A5, SLC9A5, SMAD6, SMAD9, SMARCD1, SNAI1,
SNRPA1, SNRPB2, SOCS3, SOWAHC, SPHK1, SPINK5, SPSB1, SRF, SRGAP2, STAMBPL1, STK38, STUB1, STX2, SUN2, TACR2, TATDN2, TCHH, TGFBI, THSD7A, TINF2, TLX3, TMEM135, TMEM39A, TMPRSS4, TNK1,
TOE1, TOMM70, TOP3A, TRAPPC8, TRIM14, TRIM15, TRIM48, TRPC1, TSPAN15, TTLL5, TUB, TUBG1, UBA5, UQCRH, USH1C, USP13, USPL1, VPS37A, WDR59, XCR1, ZBP1, ZBTB14, ZGPAT, ZNF574, ZNF613
